Set: PSMC1
Species: Homo sapiens
Database: Harmonizome dataset CM4AI KOLF21J CRISPRi Gene Perturbation Atlas
Description: proteasome (prosome, macropain) 26S subunit, ATPase, 1. The 26S proteasome is a multicatalytic proteinase complex with a highly ordered structure composed of 2 complexes, a 20S core and a 19S regulator. The 20S core is composed of 4 rings of 28 non-identical subunits; 2 rings are composed of 7 alpha subunits and 2 rings are composed of 7 beta subunits. The 19S regulator is composed of a base, which contains 6 ATPase subunits and 2 non-ATPase subunits, and a lid, which contains up to 10 non-ATPase subunits. Proteasomes are distributed throughout eukaryotic cells at a high concentration and cleave peptides in an ATP/ubiquitin-dependent process in a non-lysosomal pathway. An essential function of a modified proteasome, the immunoproteasome, is the processing of class I MHC peptides. This gene encodes one of the ATPase subunits, a member of the triple-A family of ATPases which have a chaperone-like activity. This subunit and a 20S core alpha subunit interact specifically with the hepatitis B virus X protein, a protein critical to viral replication. This subunit also interacts with the adenovirus E1A protein and this interaction alters the activity of the proteasome. Finally, this subunit interacts with ataxin-7, suggesting a role for the proteasome in the development of spinocerebellar ataxia type 7, a progressive neurodegenerative disorder. [provided by RefSeq, Jul 2008] (NCBI Entrez Gene Database, 5700)
Set type: gene perturbation
Association: gene-gene perturbation associations by differential expression of gene A following perturbation of gene B
Measurement: gene expression by RNA-seq

Increased expression (431):
C1orf146 LIPH TBX10 IQCE APLN TMEM191C SMIM10L2A RCN3 CMYA5 PCDHGB7 LRRC17 AVIL PCBP4 NPSR1 AHNAK2 ADCK5 JOSD2 CASP7 CDAN1 SRXN1 CLDN23 WNT5B PLAGL1 CREB5 RBM45
WDR47 SATL1 ANKRD23 ZFAND2A GDF3 TMED6 TOX2 HPCAL4 DNAH6 KHK UNC80 SCYL3 STRA6 ZNF112 RAB8A NPY1R NRBP2 TTC5 LEFTY1 LEFTY2 CPN1 FTCD BOC PACRG SLC27A3
DPPA5 CATSPERT CCDC172 ETV7 BMPER TYMP PCGF1 SCN1A GYS2 FOXP4 PINLYP SNTG1 FAM3A SRC FRMD8 PPP2R5B ARAP2 LOC390937 SIX6 RBM34 COL4A3 CAMK1 ADCYAP1R1 MAP3K6 TPRKB
SLC22A10 KBTBD12 KLK1 FGF22 SLC5A1 SPOCK2 ZNF177 DDX47 MEP1B NYAP1 LRRD1 RAB9B RAI2 FBXO8 CEP19 GIMAP2 RET PTGFR CXCL2 FGFR3 ABCG4 BHLHE40 ZSCAN20 ZNF610 TJP1
KIAA2012 ERP44 KCNE5 FCRL5 SIRT2 FABP6 CAMP CD160 PON1 TTC39A SYNPO2L VPS11 LYVE1 EDEM2 CACNG5 KCNJ2 PAX8 SYCP3 FETUB SULT1A3 XKR9 CBY3 MLLT6 KHDC1L RHCE
CAPN6 RAG2 TMOD2 MESD PNMA8B RUBCNL MYL11 H2BC21 SH2D2A GSG1L NGEF BST1 XKR3 ASB9 MASP1 DECR2 PCARE SLC1A2 TBC1D3L TMEM35A EOLA1 CCDC198 TMEM238L H4C11 H2BC8
NPIPA6 C4orf54 DUSP13B TMEM278 CIROZ OR9H1 FYB2 H2BC13 MATCAP2 SLC49A3 TEKTIP1 VXN DNAI3 STPG4 DEFB131B ITPRID1 CFAP161 KRABD3 PCDHA1 TMEM234 CYP3A4 ZIC1 TMEM17 OR2A12 S1PR5
FLT3LG TLR2 TLR5 ATP12A ICOSLG SVEP1 ZFP28 TFPI C5orf58 MAGEB3 BIK ERVFRD-1 FAM78A CLIP4 TFEB AWAT2 BMI1 PGA5 MCMDC2 BEST1 PYROXD2 HNF1B PRDM7 UBE2QL1 TBC1D9
LEKR1 SPAG4 MS4A13 RNF113B SLC9A2 PRRT3 SEMA3G C1QTNF2 CCDC121 PIWIL2 OVOL1 CACNG4 NCDN AGBL2 SUN2 TULP1 ECM1 ACSM3 AGAP5 TMEM154 SCGB1A1 BOLL RIPPLY3 TRAK1 TSPAN10
USP35 TMEM150B MESP2 CYP46A1 MPZL2 ACKR1 ADAMTS8 RHBG CLCNKB BCAS1 EPN3 SULT1C2 ATP10B C4orf33 NOS2 KCNJ12 PLAC1 FSTL5 MT1A FADS6 SCN3B SEMA7A LOC730098 WDR91 ZHX3
LRRC36 OXSM TAGLN3 GOLGA6C ADAM8 FBXO43 SULT2A1 CPA2 CDH10 KLK11 ZCCHC18 CLEC4C TRIM54 PCDH12 CRHR1 XK MUC16 DCLK2 STAMBPL1 SLCO2A1 AURKC C17orf107 G0S2 ABCB5 RAI1
MBOAT4 TMEM74B FNDC1 SVOP ITGAM RHPN1 EGR2 CLIC2 NLRC4 MAN2A2 NCR1 MUC19 TRIM45 RAMP3 EXOC8 BLOC1S3 GABRQ PLA2G5 PROM2 PCDHGA11 WAS BTBD19 LTBR CYSRT1 TWIST2
GRM1 WNT3 TMEM184A ANG SLC10A6 SPAG1 SNAP91 IFI6 DLL4 SHE PNOC HLA-DRB5 TTC22 LGALS4 PGBD4 DENND6B PLA2G6 OVCH1 SP6 TNFSF9 NWD1 LMX1B MLKL ZNF619 GLIPR1
MMAA SLA POLM NBPF26 MEIOB CEP126 KCTD15 ANXA9 FLRT3 PPP1R3E PADI3 LYPD5 RAB28 KCTD16 NRG2 MMRN2 DBP ALDH1A1 BHMT CCR10 ACADS DPY30 AOC2 LCA5L OTX1
CORIN TADA1 BAZ1A SDCCAG8 CASP2 TLCD4 DET1 NHSL3 RASSF7 SLC26A6 FBXL18 INF2 H3C7 CEP72 EPHB2 SMG8 TECR CEP152 ZSCAN30 TNPO1 COA8 EFEMP1 CLNS1A MMS19 UBLCP1
SERPINI1 SNRK NAB1 UBTD2 ATAD2B UBE2J2 MINDY2 PYCR2 TIMM44 AKIRIN1 S100A10 TES CEP97 AKAP13 PSMC5 POLQ UBFD1 ME1 HMGCR KPNA6 ARRDC4 NECAB1 GRAMD2A RBP1 SRSF12
GPC6 RPS6KC1 FKBP5 METTL5 TFG IP6K2 SLCO1A2 C11orf24 RTL10 WDR73 CUZD1 XRCC2 MFSD8 HPF1 SRSF11 UBE2G1 PTDSS2 ZNF44 SNX16 C5orf22 MAFF TSPOAP1 TEX22 NCOA5 DNAH7
CA2 MAT1A DCAF8 ZNF774 RCBTB1 RPRM

Decreased expression (239):
ADAMTS10, SPATA2, NPAS3, ANKLE1, FYCO1, DNAH17, TEK, DEPTOR, NOS1AP, MAPKAPK3, TYW1B, TRA2B, ATG16L2, FN3KRP, PRRX2, TMEM276, ACTR8, SH3GLB2, NFRKB, CREB3, AIP, ADM, PDE10A, NPTX1, ZNF165,
OSTF1, CCDC160, ARAP3, ZNF600, MED22, RXFP1, ASF1A, LACC1, TSACC, CFAP70, AFG3L2, KPTN, DNAH9, LETM1, ARHGEF16, RASSF1, ZNF792, ADH4, ATF1, ZNF518B, IDUA, SLC35B2, DZIP1L, TTLL3, TFR2,
SYNGR1, TCEAL5, ICA1L, NINJ2, XPO7, STK32A, RHOG, ELL3, DHTKD1, BCL7A, ZNF34, FBXO9, ABCA1, SYCE3, CHST2, ZFYVE21, AP5B1, ITGB4, VGLL3, ZNF223, CCDC106, COL6A1, ZNF221, CALB1, HSPA12A,
SNX30, LSMEM2, CADM3, FBLN5, NR1D1, NEXMIF, CAVIN4, PLPPR1, FAM151B, MPHOSPH6, ZNF416, TSPAN13, ELOA, C8orf33, USP7, RASAL1, NEK5, FRRS1L, TLE4, PLCB2, TBC1D19, ZNF583, CHN1, OTUB1, IL27RA,
C3orf18, MYPOP, AARS1, ATP9B, COL25A1, HP1BP3, AKR1C3, TTLL6, ZNF584, RFESD, TMEM129, ITGA3, SLC24A5, CCDC9, FAH, EHHADH, AGPAT3, DUSP19, SAP30, AK3, B4GALT1, FCHO2, MRPL51, ANKRD50, NUMA1,
CNNM2, SRRM2, GYPC, GRHL2, POLK, RPP25L, MEAF6, GNG2, KRI1, CLDN10, NIT1, OOEP, KCNH8, MTPN, ZFP30, ZNF300, NEDD9, RFK, FBXO25, IRAK1, MIGA2, TUSC2, MTOR, NME4, CEP164,
DAP, TSPYL5, TMUB1, SCOC, PRPF8, POLA1, RHOT2, PABPN1, CAMK2G, PCBP2, TRPS1, ST3GAL2, ALDH2, WDR70, ZMYND19, WDFY2, STRIP2, PAH, ELFN1, CALHM6, SMCR8, ZNF691, BTN3A1, CLTRN, PWWP2B,
GUCA1A, C10orf143, UAP1L1, ZNF764, DORIP1, SYDE1, PACSIN3, RWDD3, LRRCC1, COCH, COL11A2, NFKBID, ZNFX1, KIF15, PDE7A, AP3M2, TKT, MRPL41, CENPX, PBX2, WDFY1, CSMD2, ATP5F1B, JADE1, GABARAPL1,
ASIC2, UFM1, CCDC122, ANTXR2, TMEM158, MPDU1, RFC5, ZNF507, AFF1, NUP35, SLC18A2, CHMP7, ZNF69, RPL6, TMED10, CMIP, GPN3, PLEKHH2, TRPM3, PHB1, IGF2BP1, CSNK1D, USP38, DDX49, ENGASE,
DAGLB, TMEM74, TTC6, BZW2, ITPRIPL2, TMEM116, MAST2, ALDH7A1, INCENP, CDK14, GNL1, CHCHD10, TASOR, SUMO3
